LJP007 MCF7 24H-AST1306-0.12
Homo sapiens, Enrichr library LINCS L1000 Chem Pert

Set type: genes differentially expressed after treatment with a drug or compound
Resource: https://clue.io/

Up-regulated or higher (31):
AMDHD2, BASP1, BST2, BTG1, CD9, CDC42, CPM, CTNNAL1, DIPK1A, ERBB2, EXOSC4, FBP1, GATA6, HPGD, HSP90B1, IFI16, IGL, JADE2, NRIP1, PAWR, RPS11, SCARB2, SGCE, SLC39A4, STXBP1,
TCIM, TENT4A, TFPI2, TXNIP, USP6NL, VDAC1

Down-regulated or lower (43):
- AKR1B10 (aldo-keto reductase family 1 member B10)
- ALDH1A1 (aldehyde dehydrogenase 1 family member A1)
- ALDH3A1 (aldehyde dehydrogenase 3 family member A1)
- ALDOA (aldolase, fructose-bisphosphate A)
- ANPEP (alanyl aminopeptidase, membrane)
- ATG3 (autophagy related 3)
- BID (BH3 interacting domain death agonist)
- CASP1 (caspase 1)
- CCND2 (cyclin D2)
- CEACAM5 (CEA cell adhesion molecule 5)
- CEACAM6 (CEA cell adhesion molecule 6)
- CEACAM7 (CEA cell adhesion molecule 7)
- CILP (cartilage intermediate layer protein)
- CST3 (cystatin C)
- EIF1AY (eukaryotic translation initiation factor 1A Y-linked)
- FCGBP (Fc gamma binding protein)
- FXYD3 (FXYD domain containing ion transport regulator 3)
- GJA1 (gap junction protein alpha 1)
- GTF2A2 (general transcription factor IIA subunit 2)
- HDDC2 (HD domain containing 2)
- ID4 (inhibitor of DNA binding 4)
- IFNGR1 (interferon gamma receptor 1)
- ITM2A (integral membrane protein 2A)
- KRT5 (keratin 5)
- LAMP5 (lysosome associated membrane protein 5)
- LGALS1 (galectin 1)
- MSX1 (msh homeobox 1)
- MT1M (metallothionein 1M)
- OLFM4 (olfactomedin 4)
- PIGB (phosphatidylinositol glycan anchor biosynthesis class B)
- POLR2L (RNA polymerase II, I and III subunit L)
- RGCC (regulator of cell cycle)
- RTN1 (reticulon 1)
- SCG5 (secretogranin V)
- SERPINB2 (serpin family B member 2)
- SIRT3 (sirtuin 3)
- SPARCL1 (SPARC like 1)
- SPRED2 (sprouty related EVH1 domain containing 2)
- TFF1 (trefoil factor 1)
- TFF3 (trefoil factor 3)
- TGFBI (transforming growth factor beta induced)
- TNFAIP6 (TNF alpha induced protein 6)
- TRD (T cell receptor delta locus)
